Organism: Homo sapiens
Source: Harmonizome dataset Tahoe Therapeutics Tahoe 100M Perturbation Atlas
Set type: drug perturbation
Association: gene-drug perturbation associations by differential expression of gene following drug perturbation
Measurement: gene expression by RNA-seq

Increased expression (100):
HSP90AB1 HSP90B1 MYH9 EEF1A1 NAV2 RPS6 EEF2 ARRDC3 HSP90AA1 NPM1 RPL23 BNIP3 APLP2 ZNF292 GBE1 CENPF OPTN OGA HSPD1 TNIP1 MSN MKI67 RPS12 ERRFI1 AKAP12
YBX1 PPP1R15A FHIP1A MATR3 HNRNPA2B1 RPS8 UACA TPM3 VEGFA HNRNPA1 PLOD2 EIF4B TOP2A HNRNPU CEP250 PDIA3 UBA6 KTN1 SPAG9 HDAC9 ANLN SERINC1 HIVEP2 SLK EPB41L2
ANKRD36 MBNL2 SET CANX XPO1 NONO ESYT2 ELL2 RPS2 RPL3 SMC3 DNAJC5 RPL10A CALM2 PPP1R12B ANKRD1 ZNF608 TMF1 TPX2 P4HA1 GOLGA4 PDCD6IP FAM13A HSPA8 IGFN1
HNRNPDL EZR NFE2L1 PRKRIP1 ANXA1 BHLHE40 EGLN1 ENO1 LRRFIP1 PDIA6 DNTTIP1 USP47 DSPP MYOF DHFR SLC2A3 AKAP13 RPL4 MYO1B PAIP2 PABPC1 KMT2E MTDH YWHAQ CKAP5

Decreased expression (100):
GLIS3, FN1, VIM, FRMD4A, EXT1, SOD2, IQCJ-SCHIP1, GAPDH, IER3, COL6A3, ZMYND8, HMGA2, BICC1, HLA-B, PAPPA, MARCKS, VCL, IGFBP3, ABCA1, TMSB10, NDRG1, TANC2, NHS, NAMPT, CTSD,
RAI14, TPT1, C3, EGR1, SPARC, SCD, AGAP1, CDH13, GRIN2A, COL1A1, EDIL3, CD44, TGFBI, ADAM12, DIAPH2, FTL, COL5A1, AHNAK, NAV1, SFRP1, ZBTB20, MAML2, P4HA2, FNDC3B, HLA-A,
PDE10A, BASP1, SLC38A2, LOX, SFTPA2, CLMP, TFPI, DST, NABP1, TNS3, THBS1, RNF213, SOX5, PTPRK, CTSB, IFI6, TUBB, CADM1, MAGI2, SLC38A1, EGFR, ACSL4, IL1RAPL1, LPP, BNC2,
FAM20C, TMEM132D, UBE2E2, TPM1, GNAS, ZFP36L1, AKT3, HMGA1, SMAD3, IMMP2L, ATRX, PHF21A, SAMD3, DPYD, KLF12, SDK1, NRP1, TENM2, PTPN12, KRT19, THBS2, ZSWIM6, PALM2AKAP2, ZFAND3, ARFGAP3

Set: Gallic acid (hydrate)_SNU-423
Gallic acid (hydrate) perturbation in SNU-423 cell line (Tahoe Therapeutics)
